Gene set: SCAF11
Species: Homo sapiens
Database: Harmonizome dataset CM4AI KOLF21J CRISPRi Gene Perturbation Atlas
Description: SR-related CTD-associated factor 11.  (NCBI Entrez Gene Database, 9169)
Set type: gene perturbation
Association: gene-gene perturbation associations by differential expression of gene A following perturbation of gene B
Measurement: gene expression by RNA-seq

Increased expression (224):
PIGV, HUWE1, HGD, GRXCR2, RRAD, CLEC19A, OR10A2, SKOR1, OR2AG1, EDEM1, GJB1, PDIA2, CX3CL1, SERPINA11, SRI, GJA4, HRH4, HMGCLL1, SLC6A18, AGTR1, FAM167A, CDH5, COLEC10, SCG2, MUC5B,
FETUB, HSD3B2, LRRC61, TSFM, SIRPB2, CPLX1, SP5, ETV2, CSNK2A3, SPACA3, OIT3, ITIH2, CX3CR1, MAGED4, RGPD4, GDNF, ASB16, SLC30A2, MUSK, NUGGC, SLC39A2, TRPV5, HAS1, SFTPB, TMEM217,
RXRG, LRTM3, TRPC7, MGAT4D, SPI1, HTRA4, OTUD1, C9orf40, TBC1D3L, LELP1, ADRB1, ZNF705D, GPR35, YIPF4, H1-6, CIMIP2B, SPATA31H1, CIMIP4, TBC1D3I, PPIAP39, RHEX, HOATZ, MINAR1, GUCY1A1, DERPC,
LOC124906892, CSAG3, IL16, CD79A, FCER2, GOLGA6L2, MAG, MAGEB1, VIT, KLHL33, FPR1, HBA2, SLC22A10, NR1I3, IL4, SART3, OR13H1, PNPLA1, LRRC70, PLEK2, PPP2CA, GTSF1, C7orf57, CELA2A, EXOC3L1,
RASAL3, COL19A1, SMAD7, UBE3C, RBM25, CDHR5, TF, CRYBA1, SPEF2, RNASE11, WFDC5, GCOM1, NR2C2AP, OR9A4, DEFA5, AGAP2, OR56A4, DNAH12, TPPP2, GPR12, RSPH10B2, RETNLB, WFDC8, ADAM2, CLEC18C,
SLC22A24, ISLR, KCNN4, RANGAP1, VWA7, PPP1R14D, ISL2, IL19, P2RX1, MRPL17, CALHM1, NIPAL4, CLEC4G, CGB7, PCDHGA2, FCHO1, TEAD1, SERPINA5, DHH, OR4D2, CALML5, DLEC1, RIIAD1, IL17B, GPRC5D,
LHB, GOLGA8M, CIB4, LMX1A, NLRP9, ASCL2, MED6, RNASE9, TMEM184A, RHOJ, SLC36A3, AMIGO3, CD33, TET2, OR52N2, CHRM1, POTEF, CNR2, TMEM150B, TBPL2, CSDC2, TSPAN32, APOH, BCL2L15, LHX2,
TMEM132A, VWDE, BOLL, LPAR5, PRSS56, GCGR, FAIM2, TMIGD3, SERPINB8, ACKR1, AMER3, ADGRF1, MAP3K15, LAMTOR5, WDR43, C2orf68, ZNF787, MRPS31, CELF4, MTERF1, YPEL2, LRRC3B, PDE1B, SAMD11, TSHZ1,
OR56A3, JAKMIP2, FAM76A, MAP1B, AMZ1, CRELD1, EIF2A, EFHD1, MDN1, NCEH1, ARHGAP29, ZNF766, CDK2, MAPK9, TNRC6B, AP1S2, SKIC3, PPP1R16B, ZNF316, TUSC3, LRRC45, NUDT4, NUFIP1, POFUT3

Decreased expression (128):
- SCAF11 (SR-related CTD associated factor 11)
- EML4 (EMAP like 4)
- RNF2 (ring finger protein 2)
- LRRC63 (leucine rich repeat containing 63)
- ZBTB34 (zinc finger and BTB domain containing 34)
- OXCT2 (3-oxoacid CoA-transferase 2)
- TDRD5 (tudor domain containing 5)
- HCST (hematopoietic cell signal transducer)
- PCDH9 (protocadherin 9)
- ADAMTSL4 (ADAMTS like 4)
- EML2 (EMAP like 2)
- LBX2 (ladybird homeobox 2)
- BMP7 (bone morphogenetic protein 7)
- FGF18 (fibroblast growth factor 18)
- PIK3R1 (phosphoinositide-3-kinase regulatory subunit 1)
- SYTL1 (synaptotagmin like 1)
- HMGB1 (high mobility group box 1)
- ASCL3 (achaete-scute family bHLH transcription factor 3)
- COPB2 (coat protein complex I subunit beta 2)
- NLRX1 (NLR family member X1)
- ZNF564 (zinc finger protein 564)
- CPNE8-AS1 (CPNE8 antisense RNA 1)
- TUBB8 (tubulin beta 8 class VIII)
- TNNI1 (troponin I1, slow skeletal type)
- TNFSF13B (TNF superfamily member 13b)
- UTP23 (UTP23 small subunit processome component)
- ID3 (inhibitor of DNA binding 3)
- TRIP10 (thyroid hormone receptor interactor 10)
- DOK7 (docking protein 7)
- VSIR (V-set immunoregulatory receptor)
- METTL26 (methyltransferase like 26)
- LOC112694756 (uncharaterized LOC112694756)
- DEFB131B (defensin beta 131B)
- RPS14 (ribosomal protein S14)
- RAB44 (RAB44, member RAS oncogene family)
- ACTL8 (actin like 8)
- TRIM15 (tripartite motif containing 15)
- POPDC1 (popeye domain cAMP effector 1)
- MNT (MAX network transcriptional repressor)
- DUXB (double homeobox B)
- NPAP1 (nuclear pore associated protein 1)
- MAP3K7CL (MAP3K7 C-terminal like)
- CD5 (CD5 molecule)
- TMPRSS11A (transmembrane serine protease 11A)
- SIX3 (SIX homeobox 3)
- H4C14 (H4 clustered histone 14)
- RAD21 (RAD21 cohesin complex component)
- ITGA10 (integrin subunit alpha 10)
- SLC14A1 (solute carrier family 14 member 1 (Kidd blood group))
- PPA1 (inorganic pyrophosphatase 1)
- UBL3 (ubiquitin like 3)
- SLC38A3 (solute carrier family 38 member 3)
- ARHGAP42 (Rho GTPase activating protein 42)
- AQP4 (aquaporin 4)
- AARSD1 (alanyl-tRNA synthetase domain containing 1)
- MAMLD1 (mastermind like domain containing 1)
- VSNL1 (visinin like 1)
- ZNF750 (zinc finger protein 750)
- TP63 (tumor protein p63)
- CHKB (choline kinase beta)
- C2orf42 (chromosome 2 open reading frame 42)
- LRRC14 (leucine rich repeat containing 14)
- RRP1 (ribosomal RNA processing 1)
- RPS24 (ribosomal protein S24)
- FADS6 (fatty acid desaturase 6)
- APOE (apolipoprotein E)
- ACSS1 (acyl-CoA synthetase short chain family member 1)
- CCDC158 (coiled-coil domain containing 158)
- ARHGAP23 (Rho GTPase activating protein 23)
- ITGAL (integrin subunit alpha L)
- GFY (golgi associated olfactory signaling regulator)
- DLGAP3 (DLG associated protein 3)
- SPATA16 (spermatogenesis associated 16)
- C8orf58 (chromosome 8 open reading frame 58)
- WDFY3 (WD repeat and FYVE domain containing 3)
- RPS15A (ribosomal protein S15a)
- TMEM144 (transmembrane protein 144)
- SLC26A8 (solute carrier family 26 member 8)
- CDK20 (cyclin dependent kinase 20)
- HHEX (hematopoietically expressed homeobox)
- MAN2B2 (mannosidase alpha class 2B member 2)
- RPL11 (ribosomal protein L11)
- BEST2 (bestrophin 2)
- FAM162A (family with sequence similarity 162 member A)
- MARK1 (microtubule affinity regulating kinase 1)
- CSRNP1 (cysteine and serine rich nuclear protein 1)
- PRMT6 (protein arginine methyltransferase 6)
- TMEM14B (transmembrane protein 14B)
- ABCD3 (ATP binding cassette subfamily D member 3)
- RBM43 (RNA binding motif protein 43)
- GABRA5 (gamma-aminobutyric acid type A receptor subunit alpha5)
- RILPL2 (Rab interacting lysosomal protein like 2)
- ASPG (asparaginase)
- SPAAR (small regulatory polypeptide of amino acid response)
- SERBP1 (SERPINE1 mRNA binding protein 1)
- CNDP1 (carnosine dipeptidase 1)
- COQ4 (coenzyme Q4)
- KCNJ2 (potassium inwardly rectifying channel subfamily J member 2)
- FYCO1 (FYVE and coiled-coil domain autophagy adaptor 1)
- USF3 (upstream transcription factor family member 3)
- TXNDC12 (thioredoxin domain containing 12)
- NR4A2 (nuclear receptor subfamily 4 group A member 2)
- PRKCSH (PRKCSH beta subunit of glucosidase II)
- RNF144B (ring finger protein 144B)
- TNNC1 (troponin C1, slow skeletal and cardiac type)
- ZNF646 (zinc finger protein 646)
- RPS7 (ribosomal protein S7)
- MTM1 (myotubularin 1)
- ZNF347 (zinc finger protein 347)
- SUB1 (SUB1 regulator of transcription)
- HS3ST3B1 (heparan sulfate-glucosamine 3-sulfotransferase 3B1)
- TMCC2 (transmembrane and coiled-coil domain family 2)
- TUBA1C (tubulin alpha 1c)
- L3MBTL4 (L3MBTL histone methyl-lysine binding protein 4)
- FRMPD2 (FERM and PDZ domain containing 2)
- CHCHD2 (coiled-coil-helix-coiled-coil-helix domain containing 2)
- RSPH9 (radial spoke head component 9)
- TAF15 (TATA-box binding protein associated factor 15)
- ZCCHC3 (zinc finger CCHC-type containing 3)
- TRIM28 (tripartite motif containing 28)
- ABI2 (abl interactor 2)
- FSD1 (fibronectin type III and SPRY domain containing 1)
- HACD3 (3-hydroxyacyl-CoA dehydratase 3)
- HERC6 (HECT and RLD domain containing E3 ubiquitin protein ligase family member 6)
- MPV17 (mitochondrial inner membrane protein MPV17)
- PRDX6 (peroxiredoxin 6)
- SNX22 (sorting nexin 22)
- ADCY7 (adenylate cyclase 7)
